Organism: Homo sapiens
Source: Enrichr library LINCS L1000 Chem Pert
Set type: genes differentially expressed after treatment with a drug or compound
Resource: https://clue.io/

Up-regulated or higher (40):
- ATP9A (ATPase phospholipid transporting 9A)
- BASP1 (brain abundant membrane attached signal protein 1)
- BEX4 (brain expressed X-linked 4)
- BST2 (bone marrow stromal cell antigen 2)
- C1orf115 (chromosome 1 open reading frame 115)
- CAPG (capping actin protein, gelsolin like)
- CCDC92 (coiled-coil domain containing 92)
- CTSL (cathepsin L)
- CXADR (CXADR cell adhesion molecule)
- CYFIP2 (cytoplasmic FMR1 interacting protein 2)
- DUSP1 (dual specificity phosphatase 1)
- EFNA1 (ephrin A1)
- ERBB2 (erb-b2 receptor tyrosine kinase 2)
- GREM1 (gremlin 1, DAN family BMP antagonist)
- GRN (granulin precursor)
- HSPA1A (heat shock protein family A (Hsp70) member 1A)
- IGFBP6 (insulin like growth factor binding protein 6)
- IGLL3P (immunoglobulin lambda like polypeptide 3, pseudogene)
- IRS2 (insulin receptor substrate 2)
- KLF4 (KLF transcription factor 4)
- LAMP2 (lysosome associated membrane protein 2)
- LEPR (leptin receptor)
- LXN (latexin)
- LY96 (lymphocyte antigen 96)
- MAF (MAF bZIP transcription factor)
- MEIS3P1 (Meis homeobox 3 pseudogene 1)
- MGLL (monoglyceride lipase)
- MVP (major vault protein)
- MYH11 (myosin heavy chain 11)
- RAP1GAP (RAP1 GTPase activating protein)
- RPS27L (ribosomal protein S27 like)
- SEL1L3 (SEL1L family member 3)
- SLC3A1 (solute carrier family 3 member 1)
- SPINK2 (serine peptidase inhibitor Kazal type 2)
- SULT1C2 (sulfotransferase family 1C member 2)
- SYT17 (synaptotagmin 17)
- TP53 (tumor protein p53)
- TSPAN8 (tetraspanin 8)
- TUBA1A (tubulin alpha 1a)
- VIM (vimentin)

Down-regulated or lower (37):
ANXA2 AREG CETN2 COL1A1 CORO1A DDX10 DHRS9 ENOPH1 EREG FYN GINS2 GRIA2 HGF HMGB2 IGFBP2 IGHM IL1R2 ITM2A KLK10 KLK6 LRRC17 MAD2L1 MS4A1 NAMPT NTRK2
PARP2 PBK PHLDA1 RAD23B RGS2 S100A8 SCEL SFRP1 SNCAIP SPRY2 TCL1A TSPAN7

Gene list: LJP006 HT29 24H-WZ-4-145-1.11
